Organism: Homo sapiens
Source: Harmonizome dataset LINCS L1000 CMAP Signatures of Differentially Expressed Genes for Small Molecules
Set type: small molecule perturbation
Association: gene-small molecule associations by differential expression of gene following small molecule perturbation
Measurement: gene expression by L1000 assay

Increased expression (121):
- 1060P11.3
- ABCA8 (ATP binding cassette subfamily A member 8)
- ABHD4 (abhydrolase domain containing 4, N-acyl phospholipase B)
- ADCY1 (adenylate cyclase 1)
- AK5 (adenylate kinase 5)
- AMDHD2 (amidohydrolase domain containing 2)
- ANKRD36B (ankyrin repeat domain 36B)
- ARHGEF2 (Rho/Rac guanine nucleotide exchange factor 2)
- ATF4 (activating transcription factor 4)
- BPI (bactericidal permeability increasing protein)
- BPTF (bromodomain PHD finger transcription factor)
- BRD8 (bromodomain containing 8)
- CAMLG (calcium modulating ligand)
- CAPN3 (calpain 3)
- CAPRIN2 (caprin family member 2)
- CCDC28A (coiled-coil domain containing 28A)
- CCNB1IP1 (cyclin B1 interacting protein 1)
- CCNG2 (cyclin G2)
- CCNL1 (cyclin L1)
- CD44 (CD44 molecule (IN blood group))
- CDK19 (cyclin dependent kinase 19)
- CDK5RAP3 (CDK5 regulatory subunit associated protein 3)
- CEBPB (CCAAT enhancer binding protein beta)
- CHI3L1 (chitinase 3 like 1)
- CITED2 (Cbp/p300 interacting transactivator with ED-rich tail 2)
- CLC (Charcot-Leyden crystal galectin)
- CLEC2B (C-type lectin domain family 2 member B)
- COCH (cochlin)
- CRISP3 (cysteine rich secretory protein 3)
- CROCCP2 (CROCC pseudogene 2)
- CSNK2A2 (casein kinase 2 alpha 2)
- CTSK (cathepsin K)
- CYP1B1 (cytochrome P450 family 1 subfamily B member 1)
- DDIT3 (DNA damage inducible transcript 3)
- DUSP4 (dual specificity phosphatase 4)
- DUSP6 (dual specificity phosphatase 6)
- EZH1 (enhancer of zeste 1 polycomb repressive complex 2 subunit)
- FNTA (farnesyltransferase, CAAX box, subunit alpha)
- FOXO4 (forkhead box O4)
- FRZB (frizzled related protein)
- G0S2 (G0/G1 switch 2)
- GADD45B (growth arrest and DNA damage inducible beta)
- GDF15 (growth differentiation factor 15)
- GNPDA1 (glucosamine-6-phosphate deaminase 1)
- GPATCH8 (G-patch domain containing 8)
- GPR37 (G protein-coupled receptor 37)
- GPX4 (glutathione peroxidase 4)
- GUSB (glucuronidase beta)
- H2AC25 (H2A clustered histone 25)
- H2AC6 (H2A clustered histone 6)
- H2BC5 (H2B clustered histone 5)
- H2BC8 (H2B clustered histone 8)
- HDAC6 (histone deacetylase 6)
- HEBP2 (heme binding protein 2)
- HMGA1 (high mobility group AT-hook 1)
- HMGA2 (high mobility group AT-hook 2)
- HPGD (15-hydroxyprostaglandin dehydrogenase)
- HSD17B11 (hydroxysteroid 17-beta dehydrogenase 11)
- HSPBAP1 (HSPB1 associated protein 1)
- HTATIP2 (HIV-1 Tat interactive protein 2)
- IFRD1 (interferon related developmental regulator 1)
- IGBP1 (immunoglobulin binding protein 1)
- IRS2 (insulin receptor substrate 2)
- ITPR3 (inositol 1,4,5-trisphosphate receptor type 3)
- KDSR (3-ketodihydrosphingosine reductase)
- KHDC4 (KH domain containing 4, pre-mRNA splicing factor)
- KYNU (kynureninase)
- LETMD1 (LETM1 domain containing 1)
- LGALS3 (galectin 3)
- LOC399491
- MCOLN1 (mucolipin TRP cation channel 1)
- MCUR1 (mitochondrial calcium uniporter regulator 1)
- MMP9 (matrix metallopeptidase 9)
- MXRA7 (matrix remodeling associated 7)
- N4BP2L1 (NEDD4 binding protein 2 like 1)
- N4BP2L2 (NEDD4 binding protein 2 like 2)
- NEAT1 (nuclear paraspeckle assembly transcript 1)
- NOP53 (NOP53 ribosome biogenesis factor)
- NPC1 (NPC intracellular cholesterol transporter 1)
- NPY (neuropeptide Y)
- NSUN5 (NOP2/Sun RNA methyltransferase 5)
- NSUN5P1 (NSUN5 pseudogene 1)
- NSUN5P2 (NSUN5 pseudogene 2)
- OSBPL1A (oxysterol binding protein like 1A)
- PARP6 (poly(ADP-ribose) polymerase family member 6)
- PCSK1 (proprotein convertase subtilisin/kexin type 1)
- PGLS (6-phosphogluconolactonase)
- PIGP (phosphatidylinositol glycan anchor biosynthesis class P)
- PIK3IP1 (phosphoinositide-3-kinase interacting protein 1)
- PILRB (paired immunoglobin like type 2 receptor beta)
- PKD1P1 (polycystin 1, transient receptor potential channel interacting pseudogene 1)
- PLSCR1 (phospholipid scramblase 1)
- PMAIP1 (phorbol-12-myristate-13-acetate-induced protein 1)
- PNKP (polynucleotide kinase 3'-phosphatase)
- RIOK3 (RIO kinase 3)
- RPL36 (ribosomal protein L36)
- RSRP1 (arginine and serine rich protein 1)
- S100P (S100 calcium binding protein P)
- SAT1 (spermidine/spermine N1-acetyltransferase 1)
- SESN1 (sestrin 1)
- SGSM2 (small G protein signaling modulator 2)
- SLC35E2B (solute carrier family 35 member E2B)
- SLC6A15 (solute carrier family 6 member 15)
- SNCA (synuclein alpha)
- SNHG32 (small nucleolar RNA host gene 32)
- SPRY2 (sprouty RTK signaling antagonist 2)
- SPSB3 (splA/ryanodine receptor domain and SOCS box containing 3)
- SQSTM1 (sequestosome 1)
- SRSF7 (serine and arginine rich splicing factor 7)
- STEAP1 (STEAP family member 1)
- STX1A (syntaxin 1A)
- SYNE2 (spectrin repeat containing nuclear envelope protein 2)
- TBC1D15 (TBC1 domain family member 15)
- TCN1 (transcobalamin 1)
- TIMM9 (translocase of inner mitochondrial membrane 9)
- TPP1 (tripeptidyl peptidase 1)
- UBXN1 (UBX domain protein 1)
- VAT1 (vesicle amine transport 1)
- WDR19 (WD repeat domain 19)
- YKT6 (YKT6 vesicular SNARE protein)
- ZNF277 (zinc finger protein 277)

Decreased expression (132):
- ACKR3 (atypical chemokine receptor 3)
- ACOT9 (acyl-CoA thioesterase 9)
- ACTR2 (actin related protein 2)
- ADAM9 (ADAM metallopeptidase domain 9)
- ADGRG1 (adhesion G protein-coupled receptor G1)
- AK4 (adenylate kinase 4)
- ALDH18A1 (aldehyde dehydrogenase 18 family member A1)
- ALDH1A1 (aldehyde dehydrogenase 1 family member A1)
- AQP3 (aquaporin 3 (Gill blood group))
- ATP1B1 (ATPase Na+/K+ transporting subunit beta 1)
- AUTS2 (activator of transcription and developmental regulator AUTS2)
- B4GALT5 (beta-1,4-galactosyltransferase 5)
- BMPR1A (bone morphogenetic protein receptor type 1A)
- BNIP3 (BCL2 interacting protein 3)
- CA12 (carbonic anhydrase 12)
- CADM1 (cell adhesion molecule 1)
- CALR (calreticulin)
- CCL2 (C-C motif chemokine ligand 2)
- CCND2 (cyclin D2)
- CD47 (CD47 molecule)
- CD58 (CD58 molecule)
- CDC42 (cell division cycle 42)
- CKAP4 (cytoskeleton associated protein 4)
- CLU (clusterin)
- COL5A1 (collagen type V alpha 1 chain)
- COPB2 (coat protein complex I subunit beta 2)
- CTSC (cathepsin C)
- CTSZ (cathepsin Z)
- CX3CL1 (C-X3-C motif chemokine ligand 1)
- CXCL10 (C-X-C motif chemokine ligand 10)
- CXCL14 (C-X-C motif chemokine ligand 14)
- CYB5A (cytochrome b5 type A)
- DDIT4 (DNA damage inducible transcript 4)
- DEFB1 (defensin beta 1)
- DEPTOR (DEP domain containing MTOR interacting protein)
- DHCR24 (24-dehydrocholesterol reductase)
- DHRS2 (dehydrogenase/reductase 2)
- EGF (epidermal growth factor)
- EGLN3 (egl-9 family hypoxia inducible factor 3)
- EMP2 (epithelial membrane protein 2)
- ENO1 (enolase 1)
- EPHB2 (EPH receptor B2)
- FGFR2 (fibroblast growth factor receptor 2)
- FKBP14 (FKBP prolyl isomerase 14)
- FNDC3B (fibronectin type III domain containing 3B)
- GALNT2 (polypeptide N-acetylgalactosaminyltransferase 2)
- GALNT7 (polypeptide N-acetylgalactosaminyltransferase 7)
- GBP1 (guanylate binding protein 1)
- GCLM (glutamate-cysteine ligase modifier subunit)
- GLIPR1 (GLI pathogenesis related 1)
- GPX2 (glutathione peroxidase 2)
- HILPDA (hypoxia inducible lipid droplet associated)
- HK2 (hexokinase 2)
- HMGCS1 (3-hydroxy-3-methylglutaryl-CoA synthase 1)
- HSPB8 (heat shock protein family B (small) member 8)
- IDI1 (isopentenyl-diphosphate delta isomerase 1)
- IGFBP3 (insulin like growth factor binding protein 3)
- IGFBP5 (insulin like growth factor binding protein 5)
- IGL (immunoglobulin lambda locus)
- IL32 (interleukin 32)
- INSIG1 (insulin induced gene 1)
- ITM2C (integral membrane protein 2C)
- JCHAIN (joining chain of multimeric IgA and IgM)
- KANK1 (KN motif and ankyrin repeat domains 1)
- KAZN (kazrin, periplakin interacting protein)
- KDELR2 (KDEL endoplasmic reticulum protein retention receptor 2)
- KRT13 (keratin 13)
- LAPTM4B (lysosomal protein transmembrane 4 beta)
- LOXL1 (lysyl oxidase like 1)
- MAL (mal, T cell differentiation protein (MAL blood group))
- MATN2 (matrilin 2)
- ME1 (malic enzyme 1)
- MLLT11 (MLLT11 transcription factor 7 cofactor)
- MMP10 (matrix metallopeptidase 10)
- MPZL2 (myelin protein zero like 2)
- MSMO1 (methylsterol monooxygenase 1)
- MTSS1 (MTSS I-BAR domain containing 1)
- MYCBP (MYC binding protein)
- MYCN (MYCN proto-oncogene, bHLH transcription factor)
- NCAM1 (neural cell adhesion molecule 1)
- NEBL (nebulette)
- NFKBIA (NFKB inhibitor alpha)
- NOTCH2 (notch receptor 2)
- NRCAM (neuronal cell adhesion molecule)
- NREP (neuronal regeneration related protein)
- OLFML3 (olfactomedin like 3)
- P3H2 (prolyl 3-hydroxylase 2)
- P4HA1 (prolyl 4-hydroxylase subunit alpha 1)
- P4HA2 (prolyl 4-hydroxylase subunit alpha 2)
- PALLD (palladin, cytoskeletal associated protein)
- PAX8 (paired box 8)
- PCP4 (Purkinje cell protein 4)
- PFKFB3 (6-phosphofructo-2-kinase/fructose-2,6-biphosphatase 3)
- PFN2 (profilin 2)
- PGK1 (phosphoglycerate kinase 1)
- PIK3C2B (phosphatidylinositol-4-phosphate 3-kinase catalytic subunit type 2 beta)
- PIR (pirin)
- PLCB1 (phospholipase C beta 1)
- PLOD2 (procollagen-lysine,2-oxoglutarate 5-dioxygenase 2)
- PPP1R3C (protein phosphatase 1 regulatory subunit 3C)
- PRDX2 (peroxiredoxin 2)
- PRDX4 (peroxiredoxin 4)
- QPRT (quinolinate phosphoribosyltransferase)
- RIN2 (Ras and Rab interactor 2)
- ROBO1 (roundabout guidance receptor 1)
- RRAD (RRAD, Ras related glycolysis inhibitor and calcium channel regulator)
- RRBP1 (ribosome binding protein 1)
- RSU1 (Ras suppressor protein 1)
- SCARB1 (scavenger receptor class B member 1)
- SCD (stearoyl-CoA desaturase)
- SDC1 (syndecan 1)
- SDC2 (syndecan 2)
- SERPINA5 (serpin family A member 5)
- SLC16A3 (solute carrier family 16 member 3)
- SLC2A1 (solute carrier family 2 member 1)
- SLC39A14 (solute carrier family 39 member 14)
- SORD (sorbitol dehydrogenase)
- SORL1 (sortilin related receptor 1)
- SQLE (squalene epoxidase)
- TACSTD2 (tumor associated calcium signal transducer 2)
- TCF4 (transcription factor 4)
- TFRC (transferrin receptor)
- THBS1 (thrombospondin 1)
- TNC (tenascin C)
- TNFAIP3 (TNF alpha induced protein 3)
- TRIM16 (tripartite motif containing 16)
- TRIM2 (tripartite motif containing 2)
- TSLIG3A (tRNA splicing ligase complex subunit 3A)
- UCK2 (uridine-cytidine kinase 2)
- UXS1 (UDP-glucuronate decarboxylase 1)
- VCAM1 (vascular cell adhesion molecule 1)
- WNT5A (Wnt family member 5A)

Gene set: BRD-K68174511_torin-2_HA1E_24_h_1.11_um
